Gene set: CPC012 A375 6H-BRD-K04534322-10.0
Species: Homo sapiens
Database: Enrichr library LINCS L1000 Chem Pert
Set type: genes differentially expressed after treatment with a drug or compound
Resource: https://clue.io/

Up-regulated or higher (81):
- ACTG1 (actin gamma 1)
- ADAM10 (ADAM metallopeptidase domain 10)
- ADCY2 (adenylate cyclase 2)
- ADH5 (alcohol dehydrogenase 5 (class III), chi polypeptide)
- ALDH7A1 (aldehyde dehydrogenase 7 family member A1)
- ANP32A (acidic nuclear phosphoprotein 32 family member A)
- AP2S1 (adaptor related protein complex 2 subunit sigma 1)
- APBA1 (amyloid beta precursor protein binding family A member 1)
- ASRGL1 (asparaginase and isoaspartyl peptidase 1)
- BCL2L14 (BCL2 like 14)
- BID (BH3 interacting domain death agonist)
- C11ORF48
- C11orf71 (chromosome 11 open reading frame 71)
- C2CD5 (C2 calcium dependent domain containing 5)
- C5 (complement C5)
- CAT (catalase)
- CBLL1 (Cbl proto-oncogene like 1)
- CCDC59 (coiled-coil domain containing 59)
- CCL25 (C-C motif chemokine ligand 25)
- CCND2 (cyclin D2)
- CD40 (CD40 molecule)
- CDH3 (cadherin 3)
- CEP76 (centrosomal protein 76)
- CHRNA9 (cholinergic receptor nicotinic alpha 9 subunit)
- CLEC4A (C-type lectin domain family 4 member A)
- COL8A2 (collagen type VIII alpha 2 chain)
- CPA4 (carboxypeptidase A4)
- CPD (carboxypeptidase D)
- CYP2J2 (cytochrome P450 family 2 subfamily J member 2)
- CYP2W1 (cytochrome P450 family 2 subfamily W member 1)
- CYP51A1 (cytochrome P450 family 51 subfamily A member 1)
- DCAF10 (DDB1 and CUL4 associated factor 10)
- DHX9 (DExH-box helicase 9)
- DMWD (DM1 locus, WD repeat containing)
- DNAH9 (dynein axonemal heavy chain 9)
- DRD2 (dopamine receptor D2)
- DYNC2LI1 (dynein cytoplasmic 2 light intermediate chain 1)
- DYRK1B (dual specificity tyrosine phosphorylation regulated kinase 1B)
- EDDM3A (epididymal protein 3A)
- EDRF1 (erythroid differentiation regulatory factor 1)
- EI24 (EI24 autophagy associated transmembrane protein)
- ELMO3 (engulfment and cell motility 3)
- EPOR (erythropoietin receptor)
- ERLIN1 (ER lipid raft associated 1)
- FBXL12 (F-box and leucine rich repeat protein 12)
- FBXO9 (F-box protein 9)
- FERRY3 (FERRY endosomal RAB5 effector complex subunit 3)
- GPD2 (glycerol-3-phosphate dehydrogenase 2)
- GRID2 (glutamate ionotropic receptor delta type subunit 2)
- GRSF1 (G-rich RNA sequence binding factor 1)
- GYS1 (glycogen synthase 1)
- HEY1 (hes related family bHLH transcription factor with YRPW motif 1)
- HSD17B11 (hydroxysteroid 17-beta dehydrogenase 11)
- JUN (Jun proto-oncogene, AP-1 transcription factor subunit)
- KANSL2 (KAT8 regulatory NSL complex subunit 2)
- KIF5C (kinesin family member 5C)
- MAIP1 (matrix AAA peptidase interacting protein 1)
- MCFD2 (multiple coagulation factor deficiency 2, ER cargo receptor complex subunit)
- MNAT1 (MNAT1 component of CDK activating kinase)
- NALF1 (NALCN channel auxiliary factor 1)
- OAT (ornithine aminotransferase)
- P4HA2 (prolyl 4-hydroxylase subunit alpha 2)
- PAX4 (paired box 4)
- PCDH7 (protocadherin 7)
- PGGHG (protein-glucosylgalactosylhydroxylysine glucosidase)
- PLCE1 (phospholipase C epsilon 1)
- PRCP (prolylcarboxypeptidase)
- PRKAG2 (protein kinase AMP-activated non-catalytic subunit gamma 2)
- PTK2B (protein tyrosine kinase 2 beta)
- RALBP1 (ralA binding protein 1)
- RBM15B (RNA binding motif protein 15B)
- SERPINF2 (serpin family F member 2)
- SLC14A2 (solute carrier family 14 member 2)
- SMNDC1 (survival motor neuron domain containing 1)
- SNCA (synuclein alpha)
- SNRPD1 (small nuclear ribonucleoprotein D1 polypeptide)
- SYNGR3 (synaptogyrin 3)
- TCERG1 (transcription elongation regulator 1)
- THAP11 (THAP domain containing 11)
- UBE2C (ubiquitin conjugating enzyme E2 C)
- UBQLN2 (ubiquilin 2)

Down-regulated or lower (27):
- TMCO1 (transmembrane and coiled-coil domains 1)
- HOXD3 (homeobox D3)
- ITGBL1 (integrin subunit beta like 1)
- CCHCR1 (coiled-coil alpha-helical rod protein 1)
- ZNF821 (zinc finger protein 821)
- EGFR (epidermal growth factor receptor)
- PRR5 (proline rich 5)
- CYP1A1 (cytochrome P450 family 1 subfamily A member 1)
- ARF6 (ARF GTPase 6)
- HBB (hemoglobin subunit beta)
- RPN1 (ribophorin I)
- GNB1 (G protein subunit beta 1)
- BABAM2 (BRISC and BRCA1 A complex member 2)
- INTS9 (integrator complex subunit 9)
- CNOT4 (CCR4-NOT transcription complex subunit 4)
- ARHGAP25 (Rho GTPase activating protein 25)
- ZNF862 (zinc finger protein 862)
- FN1 (fibronectin 1)
- AICDA (activation induced cytidine deaminase)
- IFNA14 (interferon alpha 14)
- DRAM1 (DNA damage regulated autophagy modulator 1)
- ATP6V0E1 (ATPase H+ transporting V0 subunit e1)
- ANO10 (anoctamin 10)
- AK4 (adenylate kinase 4)
- CD58 (CD58 molecule)
- SNHG20 (small nucleolar RNA host gene 20)
- ASGR1 (asialoglycoprotein receptor 1)
